# Expression In Cortex Of 7 Mon BACHD-deltaN17 HD Mice GSE64386

Organism: Mus musculus
Source: Enrichr library HDSigDB Mouse 2021
Set type: gene signatures collected for Huntington's disease research
Resource: https://www.hdinhd.org/

Genes (264):
Fxyd5 Entpd2 Hsp90ab1 Kcnq5 Gng4 Chrm3 Mapk12 Brinp1 Lynx1 Ngef Hapln4 Tmem43 Ttyh1 Adora1 Arl2bp Mast1 Cplx2 Ovgp1 Flot1 Sertm1 Nbl1 Cpne4 Glt8d2 Skap2 Hsd11b1
Nr1d1 Gnb1l Ppp1r3c Nptx2 Barx1 Kcnk13 Eif4e3 Paqr7 Xpa Gpr153 Hkdc1 Zfpm1 Pdyn Atp2b2 Csnk1g2 Zmynd8 Tnfrsf4 Trmt2b Bex6 Pmm2 Msmo1 Scube1 Psme1 Hhatl Fkbp14
Gpcpd1 Brf2 Rasl10a Rgs7 Hap1 Ppme1 Gnas Wfs1 Aida Stard4 Hexim1 Tubb2b Cdc37l1 Twist1 Ppp1r1a Zc3h10 Nqo2 Inf2 Clk3 Mxra7 Prmt2 Net1 Sostdc1 Sdf4 Gspt2
Gpr83 Ldhd Abca7 Nos1ap Camk2a Hoxc6 Strip2 Neu2 Ebna1bp2 Ddit4l Enpp6 Cbx8 Tenm4 Adam23 Fmo1 Ap1s1 Acy3 Wdr6 Bahcc1 Cdh12 Txnrd2 Pitpnm2 Aff1 Cpne6 Ecel1
Cartpt Mapk6 Atp1a2 Cbr3 Tcap Lcat Tmem121b Evc2 Sorcs3 Cavin3 Alox12b Ier5l Rasgrf1 Fbl Echdc2 Dbp Lingo1 Cdhr1 Npy Cenpa Cct3 Olfm1 Mtpn Plekha2 Tbc1d2
Kcnh1 Spsb1 Dmkn Ccng1 Pop5 Ppp1r1b Ggact Aifm3 Inka2 Faf1 Dok3 Lgi4 Tmem25 Tal1 Hspb3 Otof Cckbr Nrgn Mslnl Tmtc4 Plekha4 Nod1 Npy5r Fst Fjx1
Inhba Smad3 Acvr1c Gbx2 Tsnax Vamp1 Rprm Samd14 Dclk1 Plxdc1 Rgs4 Tnnc1 Asic1 Anln Cib2 Rnpep Bdnf Slc23a3 Camkk2 Wt1 Gucy1a1 Jmjd6 Srsf12 Coro1a Tlcd1
Mapk4 Scn4b Pak5 Itgb4 Kcnj9 Rbm28 Reln Pitpna Erf Cd82 Arpp21 Baalc Cadm3 Onecut2 Sema7a Pnma3 Smoc1 Nupr1 Vsnl1 Stard8 Stac2 Rasl11b Dynlrb2 Ppp1r9a Arhgef25
Dgkz Mns1 Vwc2l Pacsin1 Sipa1l1 Kcnip3 Bex1 Sytl1 Msrb2 Kiz Slc25a38 Prrt3 Tmem132d Slc1a2 Clec11a Otop2 Psip1 Acot7 Eva1a Tpm3 Fam50a Faim2 Acta1 Syngr3 Pdp1
Srpk1 Pradc1 Meis1 Sema4a Mfge8 Zbtb18 Mylk3 Gabrd Ptpro Nrn1 Zfhx3 Dyrk1b Cxcl14 Epor Sorbs2 Rit2 Rem2 Ganc F2r Crhbp Kcnh5 Sptb Sumf2 Pdcd2 Tyro3
Rhobtb2 Pou4f1 Epop En2 Wtip Cdk5rap3 Lingo2 Ncdn Drd4 Copg1 Gdpd5 Tfrc Hoxb5 Nrep

Study: GSE64386
